Organism: Homo sapiens
Source: Harmonizome dataset Tahoe Therapeutics Tahoe 100M Perturbation Atlas
Set type: drug perturbation
Association: gene-drug perturbation associations by differential expression of gene following drug perturbation
Measurement: gene expression by RNA-seq

Increased expression (100):
- AKAP12 (A-kinase anchoring protein 12)
- FN1 (fibronectin 1)
- AHNAK (AHNAK nucleoprotein)
- PALM2AKAP2 (PALM2 and AKAP2 fusion)
- ASAP1 (ArfGAP with SH3 domain, ankyrin repeat and PH domain 1)
- FNDC3B (fibronectin type III domain containing 3B)
- CCBE1 (collagen and calcium binding EGF domains 1)
- GBE1 (1,4-alpha-glucan branching enzyme 1)
- IGF2BP2 (insulin like growth factor 2 mRNA binding protein 2)
- PTPRM (protein tyrosine phosphatase receptor type M)
- STARD13 (StAR related lipid transfer domain containing 13)
- PPME1 (protein phosphatase methylesterase 1)
- PTPRG (protein tyrosine phosphatase receptor type G)
- TANC2 (tetratricopeptide repeat, ankyrin repeat and coiled-coil containing 2)
- ABCA1 (ATP binding cassette subfamily A member 1)
- SDK1 (sidekick cell adhesion molecule 1)
- EFNA5 (ephrin A5)
- TENM3 (teneurin transmembrane protein 3)
- IMMP2L (inner mitochondrial membrane peptidase subunit 2)
- DST (dystonin)
- NAV2 (neuron navigator 2)
- SOD2 (superoxide dismutase 2)
- ZMYND8 (zinc finger MYND-type containing 8)
- NALF1 (NALCN channel auxiliary factor 1)
- PRKDC (protein kinase, DNA-activated, catalytic subunit)
- HNRNPU (heterogeneous nuclear ribonucleoprotein U)
- ATP13A3 (ATPase 13A3)
- PTPN1 (protein tyrosine phosphatase non-receptor type 1)
- PTX3 (pentraxin 3)
- LPP (LIM domain containing preferred translocation partner in lipoma)
- CRIM1 (cysteine rich transmembrane BMP regulator 1)
- BCL2L1 (BCL2 like 1)
- MMP12 (matrix metallopeptidase 12)
- AGTPBP1 (ATP/GTP binding carboxypeptidase 1)
- CMSS1 (cms1 ribosomal small subunit homolog)
- ADARB1 (adenosine deaminase RNA specific B1)
- RUNX2 (RUNX family transcription factor 2)
- STXBP5 (syntaxin binding protein 5)
- ETS1 (ETS proto-oncogene 1, transcription factor)
- PHACTR1 (phosphatase and actin regulator 1)
- UGGT2 (UDP-glucose glycoprotein glucosyltransferase 2)
- HUWE1 (HECT, UBA and WWE domain containing E3 ubiquitin protein ligase 1)
- PLCB4 (phospholipase C beta 4)
- NCOA3 (nuclear receptor coactivator 3)
- IL6ST (interleukin 6 cytokine family signal transducer)
- DIAPH3 (diaphanous related formin 3)
- MYH9 (myosin heavy chain 9)
- SENP5 (SUMO specific peptidase 5)
- YEATS2 (YEATS domain containing 2)
- RBM39 (RNA binding motif protein 39)
- AKAP13 (A-kinase anchoring protein 13)
- HIPK2 (homeodomain interacting protein kinase 2)
- FTH1 (ferritin heavy chain 1)
- TBC1D8 (TBC1 domain family member 8)
- SEMA3C (semaphorin 3C)
- LARP4B (La ribonucleoprotein 4B)
- UBE2E2 (ubiquitin conjugating enzyme E2 E2)
- ABLIM3 (actin binding LIM protein family member 3)
- PTK2 (protein tyrosine kinase 2)
- MMAB (metabolism of cobalamin associated B)
- MYCBP2 (MYC binding protein 2)
- HIF1A (hypoxia inducible factor 1 subunit alpha)
- FNDC3A (fibronectin type III domain containing 3A)
- NUP153 (nucleoporin 153)
- MARCHF6 (membrane associated ring-CH-type finger 6)
- VGLL3 (vestigial like family member 3)
- ZNF804A (zinc finger protein 804A)
- SAA2 (serum amyloid A2)
- ASCC3 (activating signal cointegrator 1 complex subunit 3)
- AGFG1 (ArfGAP with FG repeats 1)
- DIAPH2 (diaphanous related formin 2)
- ADAMTS9 (ADAM metallopeptidase with thrombospondin type 1 motif 9)
- ELOVL5 (ELOVL fatty acid elongase 5)
- NUP98 (nucleoporin 98 and 96 precursor)
- TAS2R14 (taste 2 receptor member 14)
- LOX (lysyl oxidase)
- OSMR (oncostatin M receptor)
- MBNL1 (muscleblind like splicing regulator 1)
- AUH (AU RNA binding methylglutaconyl-CoA hydratase)
- TBL1XR1 (TBL1X/Y related 1)
- LDLRAD3 (low density lipoprotein receptor class A domain containing 3)
- SMYD3 (SET and MYND domain containing 3)
- VPS13A (vacuolar protein sorting 13 homolog A)
- TRIO (trio Rho guanine nucleotide exchange factor)
- AKT3 (AKT serine/threonine kinase 3)
- ANKRD1 (ankyrin repeat domain 1)
- GLS2 (glutaminase 2)
- FNIP1 (folliculin interacting protein 1)
- UBR5 (ubiquitin protein ligase E3 component n-recognin 5)
- VCL (vinculin)
- CARD16 (caspase recruitment domain family member 16)
- FKBP5 (FKBP prolyl isomerase 5)
- BIRC6 (baculoviral IAP repeat containing 6)
- CDK13 (cyclin dependent kinase 13)
- EXOC4 (exocyst complex component 4)
- NDUFAF6 (NADH:ubiquinone oxidoreductase complex assembly factor 6)
- NEBL (nebulette)
- B4GALT5 (beta-1,4-galactosyltransferase 5)
- UBQLN1 (ubiquilin 1)
- SBF2 (SET binding factor 2)

Decreased expression (100):
FTL, GAPDH, HLA-B, NDRG1, MT2A, CD44, B2M, MARCKS, UGCG, HSP90AA1, RPS6, PABPC1, POTEF, IGFBP3, TMSB10, PTMA, RPLP2, DEK, MAP1B, F3, NUCKS1, VIM, FOSL1, UBA6, TPT1,
HSP90B1, DLG1, PFN1, RPL35A, EIF1, ENO1, LOC112694756, SQSTM1, IFITM3, IFI6, ACTG1, CTSD, RPS8, HLA-A, RPS19, TXNRD1, GNAS, HSPA5, SERPINE1, RPLP1, JUN, YWHAB, KPNB1, RPL37, TPI1,
RPS3, EGR1, KTN1, PKM, TUBB4B, NAMPT, RPL28, ANXA1, NPPB, CALM1, HMGB1, RPL11, TMSB4X, SLC12A8, SRRM2, S100A6, CXCL8, IER3, RPL8, RPL23, MAP1LC3B, YWHAZ, PSMA7, PPDPF, RPS13,
LMNA, P4HB, LOC102724023, HMGA1, RBM25, HLA-E, CCND1, RPL7A, TOP2A, RND3, RPL5, HSPD1, S100A11, POMP, SEPTIN7, SIPA1L3, NAP1L1, RPL35, RPL37A, RPS27, RPL19, RPL12, RPS12, ABL2, S100A10

Set: Clobetasol propionate_J82
Clobetasol propionate perturbation in J82 cell line (Tahoe Therapeutics)
